# liothyronine-3324

Organism: Homo sapiens
Source: Harmonizome dataset CMAP Signatures of Differentially Expressed Genes for Small Molecules
Set type: small molecule perturbation
Association: gene-small molecule associations by differential expression of gene following small molecule perturbation
Measurement: gene expression by microarray

Increased expression (99):
- UROD (uroporphyrinogen decarboxylase)
- HLA-DOA (major histocompatibility complex, class II, DO alpha)
- MYOZ1 (myozenin 1)
- MAPK14 (mitogen-activated protein kinase 14)
- CD3D (CD3 delta subunit of T-cell receptor complex)
- CRYBB2P1 (crystallin beta B2 pseudogene 1)
- NECAB2 (N-terminal EF-hand calcium binding protein 2)
- TAF6L (TATA-box binding protein associated factor 6 like)
- MDM2 (MDM2 proto-oncogene)
- ARAP1 (ArfGAP with RhoGAP domain, ankyrin repeat and PH domain 1)
- TCP10L (t-complex 10 like)
- CLBA1 (clathrin binding box of aftiphilin containing 1)
- ORAI2 (ORAI calcium release-activated calcium modulator 2)
- AMN (amnion associated transmembrane protein)
- CALCR (calcitonin receptor)
- ARID1A (AT-rich interaction domain 1A)
- NR2F1 (nuclear receptor subfamily 2 group F member 1)
- CIB2 (calcium and integrin binding family member 2)
- CDH11 (cadherin 11)
- TAGLN3 (transgelin 3)
- TK2 (thymidine kinase 2)
- PDE10A (phosphodiesterase 10A)
- CEP112 (centrosomal protein 112)
- NME5 (NME/NM23 family member 5)
- RND1 (Rho family GTPase 1)
- MUC3B (mucin 3B, cell surface associated)
- DUSP10 (dual specificity phosphatase 10)
- PLXNC1 (plexin C1)
- ARFGEF2 (ARF guanine nucleotide exchange factor 2)
- NAA80 (N-alpha-acetyltransferase 80, NatH catalytic subunit)
- BAAT (bile acid-CoA:amino acid N-acyltransferase)
- TIGD6 (tigger transposable element derived 6)
- COL11A2 (collagen type XI alpha 2 chain)
- SPOCK2 (SPARC (osteonectin), cwcv and kazal like domains proteoglycan 2)
- CDK13 (cyclin dependent kinase 13)
- PMS2P3 (PMS1 homolog 2, mismatch repair system component pseudogene 3)
- NOP16 (NOP16 nucleolar protein)
- RAB6B (RAB6B, member RAS oncogene family)
- PDE6B (phosphodiesterase 6B)
- PPARG (peroxisome proliferator activated receptor gamma)
- FN1 (fibronectin 1)
- APOL2 (apolipoprotein L2)
- MBNL2 (muscleblind like splicing regulator 2)
- DEAF1 (DEAF1 transcription factor)
- HOXD11 (homeobox D11)
- FOXN3 (forkhead box N3)
- MRPL41 (mitochondrial ribosomal protein L41)
- AGBL2 (AGBL carboxypeptidase 2)
- DNPH1 (2'-deoxynucleoside 5'-phosphate N-hydrolase 1)
- RIMS3 (regulating synaptic membrane exocytosis 3)
- LAG3 (lymphocyte activating 3)
- CLDN18 (claudin 18)
- IRS4 (insulin receptor substrate 4)
- RASA3 (RAS p21 protein activator 3)
- SAFB2 (scaffold attachment factor B2)
- ANGPT1 (angiopoietin 1)
- EPHB2 (EPH receptor B2)
- NR3C1 (nuclear receptor subfamily 3 group C member 1)
- ITPR2 (inositol 1,4,5-trisphosphate receptor type 2)
- LTBP4 (latent transforming growth factor beta binding protein 4)
- PRMT2IP (PRMT2 interacting protein)
- FRAS1 (Fraser extracellular matrix complex subunit 1)
- MYH2 (myosin heavy chain 2)
- ALDOB (aldolase, fructose-bisphosphate B)
- KCNS1 (potassium voltage-gated channel modifier subfamily S member 1)
- MLLT10 (MLLT10 histone lysine methyltransferase DOT1L cofactor)
- KDM8 (lysine demethylase 8 (putative))
- STRN (striatin)
- SARM1 (sterile alpha and TIR motif containing 1)
- GSN-AS1 (GSN antisense RNA 1)
- FKRP (fukutin related protein)
- HTR1B (5-hydroxytryptamine receptor 1B)
- IL23A (interleukin 23 subunit alpha)
- RGS12 (regulator of G protein signaling 12)
- SLC1A4 (solute carrier family 1 member 4)
- COL1A2 (collagen type I alpha 2 chain)
- ZFP36L1 (ZFP36 like 1 zinc finger CCCH-type)
- TMPRSS4 (transmembrane serine protease 4)
- URB1 (URB1 ribosome biogenesis factor)
- NPC1 (NPC intracellular cholesterol transporter 1)
- IRF4 (interferon regulatory factor 4)
- TUBB7P (tubulin beta 7 pseudogene)
- GABRR2 (gamma-aminobutyric acid type A receptor subunit rho2)
- ADAM12 (ADAM metallopeptidase domain 12)
- TMEM158 (transmembrane protein 158)
- NCF4 (neutrophil cytosolic factor 4)
- MIR622 (microRNA 622)
- FETUB (fetuin B)
- IGFBP5 (insulin like growth factor binding protein 5)
- TBC1D8 (TBC1 domain family member 8)
- ITGB3 (integrin subunit beta 3)
- EPB41L1 (erythrocyte membrane protein band 4.1 like 1)
- HSF2BP (heat shock transcription factor 2 binding protein)
- SCGB1A1 (secretoglobin family 1A member 1)
- CTSS (cathepsin S)
- NRG2 (neuregulin 2)
- ARID5A (AT-rich interaction domain 5A)
- TTC38 (tetratricopeptide repeat domain 38)
- REM1 (RRAD and GEM like GTPase 1)

Decreased expression (94):
- ALDH1B1 (aldehyde dehydrogenase 1 family member B1)
- ALOX12P2 (arachidonate 12-lipoxygenase pseudogene 2)
- ALS2CL (ALS2 C-terminal like)
- ANP32A-IT1 (ANP32A intronic transcript 1)
- ARFGAP1 (ARF GTPase activating protein 1)
- ARHGAP45 (Rho GTPase activating protein 45)
- ARHGDIB (Rho GDP dissociation inhibitor beta)
- B3GALT4 (beta-1,3-galactosyltransferase 4)
- BAHD1 (bromo adjacent homology domain containing 1)
- BCL2L2 (BCL2 like 2)
- BCORL1 (BCL6 corepressor like 1)
- BMP4 (bone morphogenetic protein 4)
- C21orf91 (chromosome 21 open reading frame 91)
- CCDC121 (coiled-coil domain containing 121)
- CCNK (cyclin K)
- CCP110 (centriolar coiled-coil protein 110)
- CENPO (centromere protein O)
- CEP97 (centrosomal protein 97)
- CHKB (choline kinase beta)
- CORO7 (coronin 7)
- CYP4F12 (cytochrome P450 family 4 subfamily F member 12)
- DDX54 (DEAD-box helicase 54)
- DRAP1 (DR1 associated protein 1)
- DUSP8 (dual specificity phosphatase 8)
- DVL1 (dishevelled segment polarity protein 1)
- EDEM2 (ER degradation enhancing alpha-mannosidase like protein 2)
- EXOC6B (exocyst complex component 6B)
- FKBP5 (FKBP prolyl isomerase 5)
- FOXI1 (forkhead box I1)
- FOXRED2 (FAD dependent oxidoreductase domain containing 2)
- GMPR (guanosine monophosphate reductase)
- GUSBP3 (GUSB pseudogene 3)
- H1-4 (H1.4 linker histone, cluster member)
- HDAC5 (histone deacetylase 5)
- HIVEP3 (HIVEP zinc finger 3)
- IGFBP6 (insulin like growth factor binding protein 6)
- IL1RAPL2 (interleukin 1 receptor accessory protein like 2)
- IQSEC2 (IQ motif and Sec7 domain ArfGEF 2)
- IRAK4 (interleukin 1 receptor associated kinase 4)
- IRX4 (iroquois homeobox 4)
- ITGA2 (integrin subunit alpha 2)
- JUNB (JunB proto-oncogene, AP-1 transcription factor subunit)
- KANSL1L (KAT8 regulatory NSL complex subunit 1 like)
- KCNMB3 (potassium calcium-activated channel subfamily M regulatory beta subunit 3)
- KDM5C (lysine demethylase 5C)
- KIAA0894
- LGALS3BP (galectin 3 binding protein)
- LMBR1L (limb development membrane protein 1 like)
- LMNB1 (lamin B1)
- MACF1 (microtubule actin crosslinking factor 1)
- MINDY1 (MINDY lysine 48 deubiquitinase 1)
- MYO1D (myosin ID)
- NDE1 (nudE neurodevelopment protein 1)
- OAS3 (2'-5'-oligoadenylate synthetase 3)
- PAIP2B (poly(A) binding protein interacting protein 2B)
- PCDHA6 (protocadherin alpha 6)
- PCDHA9 (protocadherin alpha 9)
- PIGQ (phosphatidylinositol glycan anchor biosynthesis class Q)
- PIM2 (Pim-2 proto-oncogene, serine/threonine kinase)
- PLEKHA6 (pleckstrin homology domain containing A6)
- PLEKHM2 (pleckstrin homology and RUN domain containing M2)
- PSKH1 (protein serine kinase H1)
- RAB3D (RAB3D, member RAS oncogene family)
- RALGPS2 (Ral GEF with PH domain and SH3 binding motif 2)
- ROM1 (retinal outer segment membrane protein 1)
- RRAGB (Ras related GTP binding B)
- SCD5 (stearoyl-CoA desaturase 5)
- SCN1B (sodium voltage-gated channel beta subunit 1)
- SDC3 (syndecan 3)
- SEZ6L2 (seizure related 6 homolog like 2)
- SLC37A1 (solute carrier family 37 member 1)
- SLC4A8 (solute carrier family 4 member 8)
- SOX12 (SRY-box transcription factor 12)
- SRD5A3 (steroid 5 alpha-reductase 3)
- SYBU (syntabulin)
- TBC1D2 (TBC1 domain family member 2)
- TENT5C (terminal nucleotidyltransferase 5C)
- TMC5 (transmembrane channel like 5)
- TMC7 (transmembrane channel like 7)
- TMEM39B (transmembrane protein 39B)
- TPRA1 (transmembrane protein adipocyte associated 1)
- TRPV1 (transient receptor potential cation channel subfamily V member 1)
- UBQLN4 (ubiquilin 4)
- UBXN6 (UBX domain protein 6)
- UNC119 (unc-119 lipid binding chaperone)
- UPP1 (uridine phosphorylase 1)
- USP20 (ubiquitin specific peptidase 20)
- USP5 (ubiquitin specific peptidase 5)
- VEGFC (vascular endothelial growth factor C)
- YIF1B (Yip1 interacting factor homolog B, membrane trafficking protein)
- ZBTB22 (zinc finger and BTB domain containing 22)
- ZNF35 (zinc finger protein 35)
- ZNF573 (zinc finger protein 573)
- ZSCAN26 (zinc finger and SCAN domain containing 26)
